Gene set: BE-05-KR03_1uM
Species: Homo sapiens
Database: Harmonizome dataset NIBR DRUG-seq U2OS MoA Box Gene Expression Profiles
Description: Dose=1uM, 5-chloro-N4-(2-(isopropylsulfonyl)phenyl)-N2-(2-methoxy-4-(4-(4-methylpiperazin-1-yl)piperidin-1-yl)phenyl)pyrimidine-2,4-diamine, Inhibitors of Signal Transduction Pathways;ALK Inhibitors targeting ALK (Novartis, 16038120)
Link: https://pubchem.ncbi.nlm.nih.gov/compound/16038120
Set type: drug perturbation
Association: gene-drug perturbation associations by differential expression of gene following drug perturbation
Measurement: gene expression by RNA-seq

Increased expression (3):
RPL13A, RPLP2, UQCR11
